CPC012 MCF7 24H-BRD-K69406317-10.0
Homo sapiens, Enrichr library LINCS L1000 Chem Pert

Set type: genes differentially expressed after treatment with a drug or compound
Resource: https://clue.io/

Up-regulated or higher (55):
ABCF2 ACTL8 ADCY2 ADH5 APEH APMAP ASRGL1 ATP6V0A2 BATF BHLHE40 CAPRIN1 CAV2 CBLL1 CCL25 CEP76 CLCNKB CPD CYP2E1 DDX31 DLGAP4 DNMT3L DSG2 DTL EI24 GRID2
GTF3C1 GUCY1B1 GUCY1B2 GYG2 HDC HSD17B11 HUS1 IPO7 L1CAM LMO4 MAIP1 MAPRE3 MVB12B PAX4 PLCE1 PPFIBP1 PROS1 PTK2B RNF34 SMC1A SNCA STK10 TCF12 TERF1 TRIM13
UBQLN2 USP14 VIPAS39 WFDC8 ZRSR2

Down-regulated or lower (44):
- SACK1E (scaffolding CK1 anchoring protein E)
- APBA2 (amyloid beta precursor protein binding family A member 2)
- ATP2B2 (ATPase plasma membrane Ca2+ transporting 2)
- DDX27 (DEAD-box helicase 27)
- GUCY1A2 (guanylate cyclase 1 soluble subunit alpha 2)
- ESRRA (estrogen related receptor alpha)
- ATP2B4 (ATPase plasma membrane Ca2+ transporting 4)
- AMPH (amphiphysin)
- ADRB2 (adrenoceptor beta 2)
- GPX7 (glutathione peroxidase 7)
- GGTLC2 (gamma-glutamyltransferase light chain 2)
- PLEKHH3 (pleckstrin homology, MyTH4 and FERM domain containing H3)
- CCDC33 (coiled-coil domain containing 33)
- EGFR (epidermal growth factor receptor)
- SATB1 (SATB homeobox 1)
- GLYR1 (glyoxylate reductase 1 homolog)
- CREBL2 (cAMP responsive element binding protein like 2)
- ZNF821 (zinc finger protein 821)
- CENPA (centromere protein A)
- TIMM17B (translocase of inner mitochondrial membrane 17B)
- ARL1 (ARF like GTPase 1)
- AMH (anti-Mullerian hormone)
- GFI1B (growth factor independent 1B transcriptional repressor)
- TGFBR2 (transforming growth factor beta receptor 2)
- STAT5B (signal transducer and activator of transcription 5B)
- DEGS1 (delta 4-desaturase, sphingolipid 1)
- ADCY1 (adenylate cyclase 1)
- AMD1 (adenosylmethionine decarboxylase 1)
- CD164 (CD164 molecule)
- CNOT4 (CCR4-NOT transcription complex subunit 4)
- IARS2 (isoleucyl-tRNA synthetase 2, mitochondrial)
- ADAM3A (ADAM metallopeptidase domain 3A (pseudogene))
- CD47 (CD47 molecule)
- FXYD3 (FXYD domain containing ion transport regulator 3)
- ACTB (actin beta)
- CES3 (carboxylesterase 3)
- DUSP4 (dual specificity phosphatase 4)
- DAXX (death domain associated protein)
- MYL9 (myosin light chain 9)
- ASGR2 (asialoglycoprotein receptor 2)
- DUSP3 (dual specificity phosphatase 3)
- BCL6 (BCL6 transcription repressor)
- ATP6V1D (ATPase H+ transporting V1 subunit D)
- CLSTN1 (calsyntenin 1)
